Organism: Homo sapiens
Source: Enrichr library LINCS L1000 Chem Pert
Set type: genes differentially expressed after treatment with a drug or compound
Resource: https://clue.io/

Up-regulated or higher (35):
OSBPL7, CCDC144A, ASB4, DUSP26, PLS1, MACF1, NPRL3, CPNE3, SERPINA6, IL16, DBP, SOS2, MYCBP, UGDH, MMP2, WSB1, ARHGAP22, ASPN, MARS1, CEP76, ENDOU, PSMA7, VEGFA, INO80B, ARID4B,
ARHGAP19, LSM14A, KBTBD11, MSX1, UBR7, RRP1B, ADRA1A, MVB12B, CAPZA2, DST

Down-regulated or lower (19):
- NIPSNAP1 (nipsnap homolog 1)
- CNOT3 (CCR4-NOT transcription complex subunit 3)
- CIB2 (calcium and integrin binding family member 2)
- DNAH3 (dynein axonemal heavy chain 3)
- HLA-DRA (major histocompatibility complex, class II, DR alpha)
- DYRK1B (dual specificity tyrosine phosphorylation regulated kinase 1B)
- BABAM2 (BRISC and BRCA1 A complex member 2)
- SLC27A3 (solute carrier family 27 member 3)
- CNOT8 (CCR4-NOT transcription complex subunit 8)
- TIMELESS (timeless circadian regulator)
- CD86 (CD86 molecule)
- IDE (insulin degrading enzyme)
- GNG11 (G protein subunit gamma 11)
- CCL5 (C-C motif chemokine ligand 5)
- GRIP2 (glutamate receptor interacting protein 2)
- RETREG2 (reticulophagy regulator family member 2)
- GALNT1 (polypeptide N-acetylgalactosaminyltransferase 1)
- EHMT1 (euchromatic histone lysine methyltransferase 1)
- DOCK6 (dedicator of cytokinesis 6)

Set: CPC006 VCAP 6H-6-diazo-5-oxo-l-norleucine-40.0
